# Genes Down-Regulated In HD Markers In NSCs GSE74201

Organism: Mus musculus
Source: Enrichr library HDSigDB Mouse 2021
Set type: gene signatures collected for Huntington's disease research
Resource: https://www.hdinhd.org/

Genes (490):
Abca4, Abi3bp, Ablim3, Acap1, Acbd4, Accs, Ache, Acot11, Acp5, Acrbp, Acvrl1, Adam33, Adamts14, Adamts18, Adamtsl2, Adcy4, Adgrg5, Afap1l1, Afp, Agt, Aldh3b1, Angpt2, Ankrd33, Ankrd33b, Ankrd53,
Ano1, Ano9, Apoc1, Apol6, Aqp3, Arhgap20, Arhgap40, Arhgef15, Armc12, Armc3, Art5, Asb9, Asic3, Asmt, Atg16l2, Atg9b, Barhl2, Batf2, Bdkrb2, Bhlhe40, Birc7, Bspry, C3, C4b, C7,
Cabp1, Cacna1e, Cacna2d4, Camk1g, Capn11, Catsperq, Cavin3, Ccdc160, Ccdc17, Ccdc183, Ccdc3, Ccdc33, Cck, Ccl3, Ccm2l, Ccn3, Cd164l2, Cd40, Cd44, Cd52, Cd72, Cd9, Cd93, Cda, Cdh15,
Cdh23, Cdh6, Cemip, Chd5, Chrna7, Cimap1b, Cldn10, Cldn19, Cldn9, Clic5, Cnbd2, Cnmd, Col15a1, Col24a1, Col3a1, Col6a6, Col7a1, Cpne4, Cpt1b, Crip1, Cryaa, Cryba4, Crybb1, Csmd2, Ctnna2,
Cxcl3, Cxcl5, Cxxc4, Cyba, Cyria, Cyth4, Dapl1, Dct, Dennd2c, Dgkk, Dhrs3, Dipk1c, Disp2, Dkk1, Dnaaf3, Dnah8, Dpep1, Drd2, Dscaml1, Dsg2, Duoxa2, Ebi3, Ecscr, Egflam, Emp3,
Eomes, Epdr1, Epha1, Eps8l1, Erich5, Esm1, Espn, Etv2, Exoc3l2, Extl1, Eya4, F10, F2rl2, Fam124b, Fam131c, Fam162b, Fam227b, Fam47c, Fbxo2, Fbxo24, Fgd3, Fgf17, Fgr, Fkbp1b, Fndc11,
Fosb, Foxa2, Foxa3, Foxd2, Foxi3, Foxn4, Foxs1, Fstl4, Ftcd, Fxyd1, Fxyd3, Fxyd7, G0s2, Galnt9, Gapdhs, Gas2, Gata2, Gbgt1, Gbp2b, Gbp7, Gcnt1, Gdf6, Gdf7, Gdpd2, Gfod1,
Ggt1, Gipc3, Gipr, Gja4, Gngt2, Gnmt, Gpr141, Gpr20, Grb7, Grik2, Grin3b, Gsg1l, Gxylt2, Hand2, Hdac10, Hes7, Heyl, Hmx1, Hoxb6, Hoxb8, Hpca, Hpgd, Hpn, Hs3st1, Hs3st3a1,
Hs3st3b1, Hsd17b14, Htra3, Hvcn1, Hyal1, Icam4, Igsf11, Il34, Il4i1, Inhba, Insig1, Insyn1, Ip6k3, Isg20, Isl1, Isl2, Itga10, Itgb2l, Itgb3, Itih5, Jph4, Kazald1, Kcnb2, Kcnj12, Kcnj16,
Kcnj2, Kcnn1, Kcnq4, Kif12, Klk10, Klk8, Krt17, Krt20, Krt8, Krtcap3, Lag3, Lamb3, Laptm5, Ldhd, Ldlrad2, Lgals1, Lgi1, Lgi4, Lingo3, Loxl4, Lratd1, Lrg1, Lrguk, Lrrc10b, Lrrc15,
Lrrc3b, Lrrtm1, Lsmem2, Ltb, Ltbp2, Ltbr, Lypd5, Mab21l2, Mapk15, Matn2, Mctp1, Megf11, Meiob, Mesp2, Mfap3l, Misp3, Mlkl, Mlph, Mmp10, Mmp3, Mmp9, Mpzl2, Mst1r, Mtmr11, Muc1,
Mycbpap, Myct1, Myh6, Myl3, Myo15b, Myrf, Neat1, Neu4, Nfatc2, Nfib, Ngef, Nkain4, Nkx6-2, Nlrc5, Nme8, Notum, Noxa1, Nptx1, Npy5r, Nr0b1, Nrxn3, Ntm, Ntng2, Ntrk1, Odad1,
Olfml2a, Olig3, Optn, Otx2, P2rx6, Pacsin1, Padi1, Pamr1, Panx2, Papln, Paqr6, Parp9, Pax2, Pax6, Pcsk4, Pde6b, Perm1, Pgghg, Pgm5, Pid1, Pik3ip1, Pik3r5, Pik3r6, Pip5kl1, Pitx1,
Pitx2, Piwil4, Pkhd1, Pla2r1, Plcd4, Plcg2, Plcxd3, Plekha2, Plp2, Plxnb3, Plxnc1, Pmel, Podnl1, Pou2f2, Ppef1, Ppfia2, Prap1, Prcd, Prelp, Prickle3, Prkg1, Prmt8, Prnd, Prph, Prph2,
Prr29, Prrt2, Prss33, Prss50, Prss8, Psd2, Ptchd1, Ptgds, Ptger1, Ptges, Ptpre, Ptpro, Pyroxd2, Rab42, Rasd2, Rasgef1a, Rasgef1b, Rasgrp3, Rasgrp4, Rasip1, Rassf6, Rax, Rbks, Rbm11, Rbm20,
Rcan3, Relb, Reln, Renbp, Ret, Rgs11, Rhbdl2, Ripor3, Rnase1, Rnf112, Rspo1, Rspo2, Runx2, S100a1, S100z, Sack1f, Scara5, Scg2, Septin4, Serpina5, Serpinf1, Sfn, Sh3tc1, Shd, Six1,
Slc13a4, Slc13a5, Slc16a5, Slc17a7, Slc24a4, Slc25a35, Slc25a45, Slc38a3, Slc52a2, Slc5a12, Slc5a5, Slc67a1, Slc7a7, Slc9a3, Slco2a1, Slco4c1, Smtnl2, Snx32, Sod3, Sowaha, Sowahd, Sox10, Sox17, Sox18, Sp7,
Spata1, Spn, Spon1, Sptbn4, Ssc5d, Stab1, Stac, Steap1, Sting1, Stmn2, Stx1b, Stxbp2, Sucnr1, Sult1a1, Sult1c2, Syn3, Syt17, Tap1, Tbc1d2, Tbc1d8b, Tbr1, Tbx10, Tbxa2r, Tcf21, Tcirg1,
Tekt2, Tekt3, Tesmin, Thpo, Thrb, Tie1, Tinagl1, Tldc2, Tmc8, Tmem125, Tmem132d, Tmem144, Tmem184a, Tmem266, Tmie, Tmt1b, Tnfaip3, Tnfrsf9, Tnk1, Trim47, Tsacc, Tspoap1, Ttll10, Ttll2, Txnip,
Unc13d, Unc5cl, Upb1, Ush1c, Utf1, Vamp1, Vegfd, Vgf, Vrtn, Vstm2l, Vsx2, Vwf, Xpnpep2, Zcchc12, Zscan10

Study: GSE74201
